Silenced gene: BRD9
Species: Homo sapiens
Database: CM4AI KOLF21J CRISPRi Gene Perturbation Atlas, Harmonizome

Up-regulated genes (269):
A1CF A3GALT2 AARD ABCB4 ABHD12 ACADSB ACMSD ACRBP ADGRA2 ADSS1 AGA AKAP6 AKNAD1 AKR1E2 ANKRD42 ANKRD7 AP1G2 ARHGAP30 ARHGEF6 ART3 ATAD3C ATP10B ATP1A4 ATP8B3 ATP8B4
AVIL BAIAP2L2 BCAS1 BTK C16orf89 C1orf167 C5orf47 C8orf33 C9orf43 CA9 CBX1 CCDC77 CCR7 CD101 CD52 CD53 CDC42SE2 CDNF CHD5 CIMAP1D CLCNKB CLDN10 CLDN23 CLIC6 CLN3
COL5A3 COL6A6 COX18 CPB2 CPEB2 CPHXL2 CPNE5 CRLF2 CRYGS DBF4B DCAF12L2 DCHS2 DCLK2 DENND1C DEUP1 DLL1 DNAJB7 DUSP15 ELMO3 ENDOD1 EPAS1 EPCAM EVI2A EXO5 EYA2
F10 F11 F2RL2 FAM194C FARP1 FBLN7 FCHO2 FERMT3 FGF23 FKBPL GABRB1 GARIN1A GBA1 GLS2 GMFG GP6 GPR162 GRIN3A GUCY2F GYPB H2AC15 HAPLN1 HAPLN2 HCST HEXIM2
HNRNPA1L2 HPX HTR3A IFIT3 IGSF22 IL21R IL33 INCA1 ING5 IQCE ITPKB JSRP1 KATNIP KCNJ12 KCNJ3 KCNQ4 KIF19 KLHL10 KLK14 LCAT LOC124902436 LOXHD1 LRFN1 LRRC3 LRRIQ3
LTC4S LY6G5B MALRD1 MAMSTR MAP3K5 MBLAC1 MED22 MEIOB MEIS2 MINDY3 MKX MMP11 MMP21 MOGAT1 MOSPD1 MROH8 MT1G MTMR11 MYCT1 MYO18B NAA50 NEURL2 NFIC NME8 NOXRED1
NR5A1 OC90 OPTC OR1F1 OR2A14 OR9K2 P4HTM PAPPA2 PCDHA13 PCDHA2 PCSK2 PDE2A PLAAT4 PLXNA2 PMP22 PNMT PNPO PP2D1 PPM1M PPP1R14D PRCD PRPF4 PSCA PTAFR PTBP3
RAB40A RAD17 RAD9B RASD2 RASL11A RASSF5 RBKS RERGL RGPD6 RGS20 RHBG RIPOR3 RNF222 ROR1 RORB RSPH1 RUBCNL S100A6 SCAND3 SCN4B SGMS2 SHC2 SHISA2 SHISAL2A SIT1
SLC10A4 SLC12A1 SLC13A5 SLC1A4 SLC22A1 SLC26A5 SLC26A8 SLC28A1 SLC35E4 SLC6A1 SLC6A11 SLC6A12 SLCO2A1 SMARCA1 SMC1B SMIM47 SMOC1 SPDYE21 SPOCD1 SSC5D STAR STRC SUPT20H TAS2R31 TBC1D10B
TEX19 TFPI TFRC THAP6 THBD TMEM130 TMEM132D TMEM139 TMEM171 TMEM176A TMEM255B TMEM79 TMEM89 TMIGD1 TNC TNFSF15 TP63 TRIM17 TRMT61A TRPV3 TTLL13 TUBB8 TUBGCP6 UGT1A8 UPP2
USP2 VDR VIPR2 WFDC3 WNT16 WNT5A WNT5B XG XKR5 XRCC1 ZC3H11C ZEB1 ZFP91 ZNF19 ZNF25 ZNF449 ZNF497 ZNF565 ZNF688
